Gene list: Itk knockout mouse GSE12465 sample 1994
Species: Mus musculus
Database: Enrichr library Gene Perturbations from GEO
Study: GSE12465
Set type: genes differentially expressed after knockdown, knockout, mutation or overexpression of the named gene
Resource: http://www.ncbi.nlm.nih.gov/geo/

Up-regulated or higher (343):
Scamp3, Sptssa, Antxr2, Ifi27, Sostdc1, Rpsa, Mtnap1, Tmem50a, Hacd3, Ranbp1, Eomes, Lgals3bp, Tuba4a, Nkg7, Lgals3, Pabpc1, Zfpm1, Icos, Il17rb, Dalrd3, Rhebl1, Cox6b1, Neat1, S100a11, Ddx3y,
Pgk1, B4galnt1, Bcap31, Cdca8, Kiz, Klrg1, Ctsw, Jund, Haus4, Acot7, Hspa1b, Gpx1, Syngr2, Aldoa, Tuba1b, Ubc, Aqp9, Cwc15, Dmap1, Srsf5, Ccl5, Rexo2, Gvin1, Ndufb7, Atp5pb,
Hcls1, Dynll2, Evx2, Plac8, Rnf149, Bcl2a1a, Klk8, Thy1, Egr1, Asb2, Ptbp1, Zfp1, Ms4a4c, Ccdc61, Lax1, 1110038B12Rik, Comtd1, Rgs1, Serpina3g, Niban1, Ly6c1, A630038E17Rik, Fau, 5330406M23Rik, Ndufs2,
Bvht, Ighg1, Ikzf2, Rps6-ps4, Zfp414, Pabpc4, Wipf1, Fen1, Atf4, Selenow, Itgb2, 1110065P20Rik, Nptn, Rnaset2b, Cd44, Galk2, Ccnl1, Rbm7, F2r, GM19558, Ndufv2, Bbc3, Tcf19, Mup2, AW112010,
Hmga1b, Zfp251, Lgals1, M6pr, Actr5, Cdk11b, Gm4076, Hspa5, Dnajc7, Nek7, Arln, Rpl39l, Tet3, Arid1b, Hopx, Cox19, Dok5, Dcaf13, Snrpe, Fth1, Cd82, Myo18a, Shkbp1, Cdk5rap3, Arhgef2,
Tnfrsf18, Elp2, 5830485P09Rik, Ahsp, S100a6, Eif2s3y, Slc50a1, Chdh, Gse1, Id2, Ca2, H2-Eb1, Tspan9, Lpxn, Rps23, Rtn3, Scart2, Tmem247, S100a10, Grin3b, Golga7, Trgv1, Tbx21, Ctsd, Sema3f,
Ly6a, Sema6c, Lcp2, Mir142, Hps4, Uqcc6, AU020206, A130071D04Rik, Txn1, Fyb1, Gdap2, LOC100504949, Pskh1, Grn, Accs, Dhrs1, Tmem14c, Cox17, Fam98b, Cbfb, Ybx3, Cog2, Zcchc18, Gm6756, Il2rb,
Ptma, Eif5a, Spef1l, Ifitm10, Casp1, Fcgrt, Smpdl3a, Cd52, Gm2710, H2-Q6, Apobec3, Ppp2r1a, Gzma, S100a4, H2-Aa, U2af2, Rpl41, Rpl37a, Fyn, Cacng7, Izumo1r, Ckb, Jpt1, Bex3, Snx25,
Serinc3, Fis1, 2610319H10Rik, Fam170b, 1700061N14Rik, Gpr155, Lsp1, Ptpn22, Prr13, Fbxw22, Rhox2a, Gm6030, Rassf7, Pcna, Crcp, Cyba, Mapk1ip1, Ctla2a, Pde3b, Uba7, H6pd, Gzmm, Ccr2, Arl6ip5, Tsg101,
H4c3, Eif4g1, Cxcr3, Hsp90ab1, Tbcb, Rilpl2, Thtpa, Cyfip1, Smg9, H2az1, Spata13, Ptger4, Lgals9, Malat1, Gpi1, Ubald2, Scn1b, Psmb5, Cst7, Sap18b, Ubl4a, Igh-VJ558, Mib2, Csde1, Plpp1,
Dhx34, Rpl36a, Cma2, Ccl21a, Tnfrsf4, Primpol, Zbtb16, Hprt1, Gimap4, Tor4a, Ceacam2, Srgn, Ermap, Chsy1, Capns1, Anapc13, Btla, Crlf2, Ndufa1, Ctcf, Penk, Arl4c, Gypc, Gstp1, Hcst,
Itm2c, Wnt3a, Snord104, Il18r1, Odc1, F8a, Ramac, Senp3, Hsd17b8, Tomm6, Gimap9, Efhd2, 1700003E16Rik, Tmem39a, Apoo, Unc93b1, 2810021J22Rik, Klra8, Acsl5, Lpin1, Crip1, Rpl38, Nr0b2, Tpra1, Edc4,
Polr2m, A630023P12Rik, Cd74, Myo1f, MARC2, Ctla2b, Rps15, Trgv3, H2-Oa, Gzmk, Tap2, Tcl1b3, Plcb2, Rnf111, Mrps12, Cxcr5, Sh3bgrl3, Insl3, Zap70, Fcmr, Cxcr6, Pde2a, Pomp, Cdca7l, Ptprcap,
Gimap3, Glrx5, Ngrn, Gm5526, Ahnak, Ndufa13, Maf, Mia2, Rars2, Romo1, AI790276, Klra3, Med18, Vcp, Lmf2, Cdk2ap1, Cd320, Dnajc21

Down-regulated or lower (257):
6720418B01Rik A130040M12Rik Abracl Acp5 Actb Actn1 Actr6 Adnp AI467606 AI504432 Akirin1 Apol7b Armcx2 Atp10d Atp1b3 Atp6v1d B4galt1 Bach2 BC094435 C79468 Calm1 Capza1 Card6 Cat Ccm2
Ccr7 Cct5 Cd3g Cd69 Cd8a Cd8b1 Cd96 Chaserr Ciao2b Cmtm6 Cnn3 Coro1a Cox7a2l Crlf3 Cse1l Scp2 Ctsc Cxcr4 Cyb5a Cytip Dapl1 Ddit4 Dgka Dhx15 Dhx40
Dmac2l Dmxl1 Dnaja1 Dnajb1 Dock11 Edem1 Eed Eif1 Eif2s3x Eif3f Eif3h Eif3m Emb Emg1 Eno1b Entrep3 Ets1 Fam117a Fam241a Fam78a Fbxo11 Filip1l Fkbp1a Fntb Gbp10
Gbp2 Gbp6 Gimap1 Gm10268 Gm10709 Gm11346 Gm12508 Gm19579 Gm20559 Gm3150 Gm5643 Gm6402 Gm6788 Gm8203 Gnai3 Gpr18 Gpr65 Grk6 Gt(ROSA)26Sor Gucd1 H2-Q7 H3f5 Helz2 Hmgn2-ps1 Hnrnpa1
Hsdl1 Icam2 Ifi209 Ifi213 Ifi47 Ifit1bl1 Igfbp4 Ighg Igkv5-39 Igkv6-23 Igkv8-30 Iglc2 Iglc3 Igtp Il2rg Immp1l Irgm2 Isg20l2 Itgae Itgb7 Jchain Kbtbd2 Kdm3a Klf2 Klhl6
Klrd1 Kpna4 Lamtor5 Lbr Lef1 LOC100045848 LOC100503055 LOC100503721 LOC100504120 LOC381765 Lrif1 Ly75 Lypd6b Mat2a Mcl1 Med20 Mettl9 Mff Mgst2 Morf4l1-ps1 Msn Myl12a Nae1 Ngly1 Nlk
Nme2 Npc2 Oasl2 Oaz1 Osbpl8 Oxct1 P2ry10 Pcbp1 Pcbp2 Pcnx3 Pdk1 Pdlim4 Pik3ip1 Ppic Ppp1r13b Prdx1 Prkd2 Psmb3 Psme2 Pttg1 Rab3ip Rap1b Rasa2 Rasa3 Rgcc
Rnf167 Rp9 Rpa1 Rpl10 Rpl12 Rpl14 Rpl15 Rpl26 Rpl27 Rpl28 Rpl31-ps12 Rpl35 Rpl35a Rpl39-ps1 Rpl6 Rpl7 Rpl8 Rplp0 Rps11 Rps15a Rps17 Rps18-ps6 Rps25 Rps26 Rps5
Rps7 Rtp4 S1pr1 S1pr4 Samd9l Saraf Sat1 Selenop Sell Sesn1 Sgk1 Skp1 Slc12a7 Slc25a5 Slc28a2 Slc35b3 Slc44a2 Smad4 Smad7 Smap2 Sptan1 Srp72 Ssh2 St8sia1 Taf1c
Taf9-ps Taldo1 Tcf7 Tcp11l2 Tdrp Tent5a Tes Tgfbr2 Tgtp1 Tlr1 Tmem123 Tmem128 Tmem131 Tmem71 Tprg1l Trav9d-3 Trim56 Trrap Tsc22d3 Tstd2 Ttc13 Tubb5 Twf2 Txnip Uba2
Wasf2 Xist Zfp53 Zfp809 Zfp871 Zfp955a Zzz3
